GSE241036 4 V 1 ETHANOL MOUSE
Mus musculus, Enrichr library RummaGEO DrugPerturbations 2025

Study: GSE241036
Set type: genes differentially expressed after treatment with a drug or compound
Resource: https://rummageo.com/

Up-regulated or higher (1035):
Aard, Aass, Abca9, Abcb1b, Abcc1, Abcc9, Abi3, Abracl, Acad10, Acod1, Acox1, Acsl4, Adam19, Adamts12, Adamts4, Adamts1, Adgrf5, Adgrg3, Adgrl2, Adgrl4, Adhfe1, Adm, Adora2a, Afap1l1, Aff1,
Aftph, Agbl4, Agmo, Agpat5, Agxt2, Ahr, Aida, Aif1, Akap12, Akap13, Akna, Akr1a1, Akt3, Aldh1l2, Aldh2, Alkbh5, Alpk1, Amigo2, Amotl1, Amotl2, Ampd3, Angpt2, Ankfy1, Ankrd1, Ankrd33b,
Ankrd37, Ankrd7, Anxa2, Ap3s1, Apaf1, Apcs, Aplp2, Apoa4, Apobec1, Apoc2, Apold1, Appl2, Aqp1, Arap3, Arg2, Arhgap22, Arhgap23, Arhgap25, Arhgap31, Arhgdib, Arhgef2, Arhgef3, Arid5b, Arl4a, Arl5a,
Arln, Armcx4, Arrb1, Arrdc4, Arsa, Asah1, Asb1, Asxl1, Atf3, Atf4, Atf7ip, Atg12, Atg7, Atosa, Atp13a4, Atp6v0c, Atp6v0d1, Atp6v1a, Atp6v1b2, Atp6v1h, Atp8b2, Axl, B2m, B4galt1, B4galt4,
B4galt5, B4galt7, Bahd1, Basp1, Bcam, Bcar1, Bckdhb, Bcl10, Bcl6b, Bclaf1, Bgn, Bhlhe40, Birc2, Blk, Blnk, Bmp2, Bmp6, Bok, Brd1, Brd2, Brd4, Bst2, Bzw2, C1qb, C3ar1,
C6, C8a, Ca13, Ca8, Cacna1s, Calcrl, Camk2d, Card10, Card14, Casp7, Cblb, Cblc, Ccdc80, Ccl2, Ccl22, Ccl5, Ccnd2, Ccng2, Ccnl1, Cd14, Cd274, Cd300lf, Cd302, Cd38, Cd44,
Cd47, Cd55, Cd68, Cd74, Cd82, Cd9, Cd93, Cdcp1, Cdh13, Cdh5, Cdhr5, Cdk5rap1, Cdo1, Cebpb, Cebpd, Cep85, Cerk, Cert1, Cfap410, Cfb, Ch25h, Chaf1b, Chka, Chst15, Chst2,
Cib3, Clcn7, Cldn14, Cldn5, Clec4f, Clip2, Clk1, Clk3, Clk4, Cln6, Cluh, Cmpk2, Cmtm3, Cnot12, Cnppd1, Cntfr, Cntnap2, Col4a1, Col4a2, Col5a1, Colec10, Colec11, Colgalt1, Coro2b, Cpe,
Cpeb2, Cpeb4, Cpt1a, Creb3l1, Crebrf, Crip2, Crybg1, Csf1, Csf3, Csnk1e, Csnk1g1, Csrnp1, Cstb, Ctdspl2, Cth, Ctns, Ctsb, Ctsh, Ctsl, Ctsz, Cxcl14, Cxcl16, Cybb, Cyp26a1, Cyp26b1,
Cyp2e1, Cys1, Cysltr1, Cyyr1, Dab2, Daxx, Dazap1, Dbn1, Dchs1, Dcn, Ddah1, Ddhd1, Ddit3, Ddit4, Ddr1, Ddr2, Dennd2b, Dexi, Dgat2, Dhfr, Dhrs3, Dhrs7, Dhrs9, Dhx58, Dhx9,
Disp2, Dlc1, Dlgap4, Dll1, Dll4, Dmpk, Dnajb4, Dnase1l3, Dot1l, Dpysl3, Dsc2, Dtx3l, Duox2, Duoxa2, Dusp10, Dusp4, Dusp6, Dusp8, Dvl2, Dync1li1, Dyrk1b, Ecm1, Ecscr, Ednrb, Egfl7,
Egr1, Ehd1, Lbp, Eif4e3, Elf1, Elf3, Emcn, Emilin1, Emp1, Endod1, Eng, Enpp4, Epb41l1, Epb41l2, Epha2, Erap1, Ereg, Erg, Ero1a, Esam, Esm1, Ets2, Etv6, Exoc3l2, Exoc3l4,
F2r, Fabp4, Fads1, Fam13b, Fam162a, Fam167b, Fam193a, Fam50a, Fancc, Fas, Fbn1, Fbxl3, Fbxo30, Fbxo34, FCGR1A, Fgd5, Fgf12, Fli1, Flt1, Flt4, Flvcr2, Fmo1, Fmo5, Fndc3a, Fnip2,
Fos, Fosb, Fosl2, Foxf1, Foxf2, Frk, Frmd4a, Fscn1, Fxyd5, Fyn, Fzd5, G3bp1, Gabarapl1, Gabrq, Gadd45a, Gadd45b, Gadd45g, Galm, Galnt11, Gas7, Gatad2a, Gch1, Gcnt2, Gdf10, Gdf2,
Gfod1, Gfpt2, Ggnbp2, Gimap4, Gimap8, Gipc2, Gipc3, Git2, Gja1, Gla, Glipr2, Gmnn, Gna13, Gns, Golm1, Gpat3, Gphn, Gpnmb, Gpr146, Gprc5b, Gpx3, Grb10, Grem1, Grhl3, Grn,
Grpel2, Gsap, Gsdmd, Gucy1b1, Gys2, Habp2, Hacd3, Hadhb, Hamp, Hcar2, Hcls1, Hdac11, Hdgfl3, Hdc, Helz2, Herc6, Hexb, Hic1, Hif1a, Hilpda, Hip1, Hk1, Hk2, HLA-DQA1, Hmgcs1,
Hmgxb3, Hnrnpu, Hoga1, Cpd, Homer3, Hoxa4, Hoxa5, Hoxb4, Hp, Hpn, Hps5, Hpse, Hsd17b13, Hspa1a, Hspg2, Htr2a, Icam1, Icam2, Idh1, Idi1, Ier2, Ier3, Ifi35, Ifih1, Ifit2,
Ifngr2, Ifrd1, Igf1r, Igf2bp1, Igfbp3, Igfbp6, Igfbp7, Igsf8, Ikbke, Ikzf5, Il10rb, Il11, Il18bp, Il1r1, Il1rn, Il22ra1, Il2rg, Il33, Il36g, Il4ra, Il6, Ildr2, Ilf3, Ing3, Inhba,
Inhbb, Irak2, Irak3, Irf1, Irf2bp2, Irf7, Irf8, Irs2, Isg15, Itga2, Itga5, Itga8, Itga9, Itgb1bp1, Itgb2, Itgb3, Itih5, Itpkb, Itprip, Itpripl2, Jag1, Jam2, Jmjd6, Jph2, Jun,
Junb, Kansl1, Kansl1l, Kbtbd2, Kcne4, Elk3, Kcnj2, Kcnj8, Kctd10, Kdm3a, Kdm4b, Kdm6b, Kdr, Kif26a, Kit, Klf16, Klf4, Klf6, Klf9, Klhl21, Klhl24, Lama3, Lamc1, Lamp1, Lancl2,
Larp1, Lats2, Lcn2, Lfng, Lgals1, Lgals3, Lgals3bp, Lgals9, Lhfpl2, Lhx2, Lmo7, Lonp1, Loxl1, Lpin1, Lpl, Lratd2, Lrg1, Lrig1, Lrp5, Lrrc32, Lrrc3b, Lrrc8c, Lrrc8d, Lrrk2, Lum,
Ly6d, Ly6e, Ly96, Macir, Maf, Maff, Mamld1, Maoa, Map2k1, Map2k6, Gck, Map4k4, Map7d1, Mapk6, Marcks, Marcksl1, Mark1, Mast4, Mbd1, Mbd6, Mcam, Mcl1, Mdm2, Mecp2, Med15,
Hgf, Mex3d, Mfge8, Mfhas1, Mgarp, Mgat4b, Micall2, Misp, Mlkl, Mmp13, Mmp15, Mmp24, Mmp25, Mmrn2, Mocs2, Morc3, Morc4, Mospd1, Mospd2, Mov10, Mrc1, Mreg, Msrb1, Psap, Mtcl2,
Mtfr2, Mul1, Mvp, Mx1, Mxd1, Mxra8, Myadm, Mybl1, Myct1, Mylip, Myo1f, N4bp1, Nampt, Napa, Nav1, Nav2, Nck1, Nckap1l, Ncs1, Ndel1, Ndrg1, Ndrg4, Ndst2, Nedd4l, Net1,
Neurl3, Nfe2l1, Nfil3, Nfkb1, Nfkb2, Nfkbia, Nfkbib, Nfkbiz, Nherf1, Nhsl2, Nhsl3, Niban1, Niban2, Nid1, Nin, Nkx3-1, Nmt2, Noct, Nos2, Nos3, Notch1, Notch4, Nova2, Npc1, Npc2,
Npdc1, Npr1, Npr3, Nr1d1, Nr1d2, Nr4a1, Sf1, Nr5a2, Hrg, Nrip1, Nt5c3, Ntrk2, Oaf, Oas3, Oga, Ogfr, Oit3, Olr1, Optn, Oser1, Osmr, Otud5, P2ry2, Pakap, Palmd,
Pals2, Parp10, Parp12, Parp14, Parp8, Parp9, Parvb, Pbx1, Pcdh17, Pcdh9, Pcdhb14, Pcgf5, Pde4b, Pde4c, Pdgfb, Pdk4, Pdzrn3, Pear1, Pecam1, Peli1, Pfkfb3, Pgm1, Phlda1, Phldb1, Pi4k2a,
Pik3ap1, Pim1, Pim3, Pip4p1, Pip4p2, Pkm, Plau, Plaur, Plbd2, Plcxd2, Plekha2, Plekha4, Plekhg1, Plekho2, Plk2, Plk3, Pls1, Plvap, Plxnd1, Pnoc, Pnp, Pnpla2, Pnpt1, Pnrc1, Podxl,
Postn, Ppargc1a, Ppfibp2, Ppp1r12a, Ppp1r13b, Ppp1r15a, Ppp1r15b, Ppp1r3b, Ppp2r2a, Prickle2, Prkch, Procr, Prom1, Pros1, Psma1, Psmb10, Psmb8, Psmb9, Psme1, Psme2, Psors1c2, Ptges, Ptgis, Ptgs2, Ptp4a1,
Ptpn14, Ptpn23, Ptprb, Ptprj, Pxdn, Pxn, Qki, Rab11fip1, Rab30, Rab32, Rab33a, Rab35, Rab6a, Rab6b, Rabgef1, Rad51b, Ralb, Ralgds, Rarb, Rasef, Rasgef1b, Rasgrp3, Rasip1, Rassf1, Rbpj,
Rcn1, Rcan2, Rcl1, Rcvrn, Rdh10, Rel, Rela, Relb, Rell1, Rem1, Renbp, Retreg1, Rgs2, Rgs5, Rhbdf2, Rhoc, Rigi, Rlf, Rnase4, Rnasel, Rnd1, Rnd3, Rnf114, Zfp36, Rnf145,
Rnf149, Rnf217, Rnf24, Rnps1, Robo4, Rora, Rps27a, Rps6ka4, Rragc, Rragd, Rrbp1, Rsad2, Rsrp1, Rtkn, Rtn4, Rtp4, Rundc3b, Rusc2, Rybp, S100a11, S1pr1, Saa4, Sack1a, Sack1g, Sall1,
Samd9l, Samhd1, Sash1, Cd36, Scarb1, Sdc3, Sdcbp, Sele, Selp, Sema3b, Sema4a, Sema4c, Sema6b, Sema6d, Septin8, Serpinb2, Serpinh1, Sertad1, Setd5, Sgk1, Sgms1, Sh3bp4, Sh3pxd2b, Sh3tc1, Shank3, Shisa5,
Siah2, Sirpa, Slc11a2, Slc12a5, Slc13a5, Slc15a3, Slc16a2, Slc16a3, Slc18a1, Slc20a1, Slc25a25, Slc25a36, Slc26a1, Slc31a2, Slc37a1, Slc38a2, Slc39a14, Slc39a8, Slc43a2, Slc43a3, Slc44a1, Slc6a8, Slc7a1, Slc7a2, Slc8b1, Slc9a3,
Slco3a1, Slco4a1, Slpi, Smurf1, Sntb2, Snx10, Soat2, Socs1, Socs3, Sod2, Sod3, Xdh, Sowahc, Sox4, Sox9, Sp100, Sparc, Spats2l, Spns3, Spry4, Sptlc2, Spty2d1, Src, Srebf2, Srgn,
Srrm4, Srsf4, St3gal1, St6gal1, Stab1, Stab2, Stap2, Stard5, Stat1, Stat2, Stat3, Stat5a, Stc1, Stc2, Steap2, Steap4, Sting1, Stx11, Stx3, Stxbp1, Sun2, Susd6, Sycp1, Synpo, Tagln2,
Tal1, Taldo1, Tank, Tap1, Tap2, Tapbp, Tapt1, Tbc1d1, Tbc1d15, Tbx2, Tcirg1, Tcp11l2, Tent4a, Tent5a, Tes, Tex51, Tfec, Tfpi, Tfrc, Tgfa, Tgfb1, Tgfbi, Tgfbr2, Tgif1, Thbd,
Thbs1, Tie1, Timp3, Tinagl1, Tiparp, Tjp2, Tjp3, Tlr2, Tlr9, Tmbim1, Tmem106a, Tmem132a, Tmem132e, Tmem140, Tmem229b, Tmem38b, Tmem45a, Tmem47, Tmem87b, Tmem94, Tmod1, Tmsb4x, Tmtc2, Tnf, Tnfaip2,
Tnfaip3, Tnfrsf11b, Tnfrsf1b, Tnip1, Tnrc18, Tollip, Tom1l2, Tor1aip1, Tor1aip2, Tor3a, Tox2, Lcp1, Tra2a, Tra2b, Traf3ip2, Trex1, Trib1, Trim25, Trim47, Trim59, Trim8, Triobp, Trp53i11, Trp53inp2, Tspan18,
Tspan7, Tuba1a, Tut4, Tut7, Twist2, Txndc16, Uaca, Uap1l1, Uba7, Ubap1, Ubap2l, Ube2l6, Ubn1, Unc13d, Unc5a, Upp1, Usp18, Usp36, Usp4, Usp43, Vamp3, Vcam1, Vegfa, Vezf1, Vhl,
Vnn1, Vps18, Vps26a, Vps35, Vsig10, Vsig4, Wbp2, Wdfy1, Wnt2, Wsb1, Wwtr1, Xaf1, Xbp1, Yy1, Zbtb2, Zbtb21, Zc3h12a, Zdhhc3, Zeb2, Zfand2a, Zfp217, Zfp36l1, Zfp36l2, Zfp592, Zfp654,
Zfp703, Zfp821, Znfx1, Znrf1, Sp2, Zswim4, Zswim6, Zswim8

Down-regulated or lower (1658):
Tcf7l2, Pard3, Kbtbd4, Timm9, Rpl7l1, Exoc6, Mrpl14, Kidins220, Phf21a, Gcc2, Spred3, Hsp90ab1, Stxbp4, Cfh, Ttc27, Stx17, Abraxas2, Elp4, Apom, Rpf2, Sec23b, Zscan22, Btbd6, Smim26, Tifa,
Psenen, Fam174a, Hsd11b1, Mgll, Mre11a, Spcs2, Pa2g4, Tmpo, Fus, Golgb1, Esrp2, Vmac, Habp4, Gstk1, Samd1, Polr2b, Arhgap10, Arhgap21, Meak7, Klhl12, Selenos, Slc9a6, CYP2F1, Tmprss6, Yap1, Dlg3,
Hspb1, Ywhag, Pdia6, Kif1b, Pxylp1, Aars2, Mark3, Farp1, Slc38a3, Kpnb1, Ak4, Frmd4b, Gdi1, ZNF317, Actl6a, Dnajc22, Vmo1, Dyrk2, Pdk1, Zfp512b, Psmc6, Myrf, Zfp106, Polr3b, Arfgap1,
Ecd, Fgg, Hes6, Sptlc1, Asdurf, Bend3, Noc4l, Mbd3, Jmjd4, Eif2ak1, Gorasp2, Npr2, Elof1, Atic, Ralgps1, Fbxo22, Pgrmc1, Gon4l, Mrpl45, Phc1, Eif4ebp2, Cyb5d1, Pin1, Psmc2, Lrrc1,
Casd1, Opa1, Ifnar1, Uck2, Exoc2, Agt, Tm7sf2, Rhno1, Npat, Nthl1, Dgkd, Slc22a7, TP53TG5, Ppid, Xpot, Dnlz, Pltp, Frmd8, Mogs, Kcnj15, Cdipt, Ube2j2, Sgf29, Fsaf1, Mosmo,
Usp39, Canx, Nvl, Wdr12, Apoa2, Ppp1r21, Nfyb, Tlr5, Ank, Gckr, Stx16, Fads3, Abcc3, Pkig, Gldc, Fkbp11, Ube4b, Susd4, Fam20c, Mbnl2, Cdc37l1, Tmem165, F10, Napepld, Enox2,
Mxi1, Letmd1, Zbtb41, Maea, Tmed2, Angptl3, Noc2l, Crebl2, Tnpo3, Zscan18, Pigq, Oplah, Cnot1, Tspan17, Them6, Mtif2, Kcnc3, Fnta, Creb3l2, Hemk2, Pbrm1, Slc20a2, Nfia, Dpyd, Myo19,
Hspb6, Dnajc11, Mlxipl, Ddb1, Dnajb14, Zfp652, Cep162, Rfx5, Tacc1, Sgip1, Ankib1, Nudt14, Dync2h1, Cmtm4, Dennd6a, Bpnt2, Dtx1, Nras, Tom1l1, Khdrbs3, Rbm45, Nudt7, Itgb5, Wdcp, Adam9,
Slc17a5, Thtpa, Usp22, Lsm3, Prkag2, Arhgap39, Champ1, Psmd6, Ndufb10, Elovl2, Dhdds, Smug1, Rxrb, Glud1, Gtpbp3, Tfr2, Rbbp5, Sned1, Galnt7, Manf, Pex11a, Ppp4r3b, Tmem63b, Zfp800, Pink1,
Mavs, Golga7, Uba5, Tbc1d14, Ipo7, Abcd3, Fam8a1, Golga3, Sarm1, C8g, Epb41, Mfap3, Kpna6, Ilf2, Fam149a, Psma5, Ldhd, Proz, Tomm40l, Rpap2, Pex10, Trmt61a, Abcb11, Phospho2, Sgpp1,
Patz1, Pabpn1, Armc10, Snd1, Irs1, Slc66a2, Etnppl, Mmgt1, Kif13a, Tmem250, Mapkapk5, Hipk3, Trim44, Snx9, Chrnb1, Recql5, Zfp2, Hspd1, Atg5, Afm, Ubxn8, Slc27a5, Flad1, Igsf5, Camk1d,
St6galnac6, Usp9x, Fpgs, Adrm1, Plxnb1, Atp5mc1, Nemf, Enoph1, Tcf7, Fndc3b, Nelfcd, Kif5c, Apoc4, Pcgf2, Mtfr1l, Srd5a1, Ptpn9, Tmt1b, Cbx5, Ppip5k2, Scrn3, Znrf2, Rph3al, Slc27a4, Twf1,
Reep3, Acacb, Slc35b1, Prob1, Mpzl2, Shprh, Ccdc127, Mfap3l, Pogk, Ap3s2, Trp53bp1, Golim4, Hspa4, Abce1, Coro1c, Xkr8, Eif5a2, Nedd4, Als2, Zcchc14, Chic1, Ubr2, Qprt, P4hb, Rrp8,
Coro7, Shld2, Bhmt, Bfar, Olfml2b, Hdac2, Cdc34, Alas1, Eif3g, Ap1g1, Ptar1, Dock5, Zfp664, Txnl1, Rflnb, Metap2, Park7, Ccnc, Lrrc28, Kmt5a, Btaf1, Bms1, Gbe1, Fermt2, Rtl6,
Epha1, Ubl3, Lman2, Tstd2, Samm50, Zyg11b, Capn11, Samd4b, Nt5e, Aldh1l1, Rbsn, Lurap1l, Mad1l1, Pfn2, Trim6, Ptpn3, Ltbr, Antxr2, Msra, Cebpz, Tlcd5, Etnk1, Eif4b, Dsel, Amt,
Polr1a, Gas1, Fmr1nb, D630045J12Rik, Ift88, Fam185a, Tcp1, Dpy19l4, Ocstamp, Bcl2l1, Mmp19, Cul4a, Dhdh, Itpr2, Cryl1, Cct6a, Smpd4, Ube3d, Nol3, CES3, Actb, Cdk2ap1, Arf5, Gclc, Apbb1,
Crot, Ngdn, Rbbp7, Tbc1d16, Grsf1, Wwp1, Tbc1d24, St3gal5, Hpgd, Tkfc, Fhod3, Rnf26, Rnf144b, Rhoq, Fam120b, Tmem167, Map9, Tomm70a, Miga1, Apoc3, Ankrd27, Ptpn21, Prlr, Utp20, Tent4b,
Pigm, Dusp9, Kyat3, Elovl5, Slco2a1, Ammecr1, Cpsf4, Psmd7, Senp6, Pold1, Atr, Eefsec, Peak1, Tomm5, Slc39a7, Rap2a, Irf6, Cyp19a1, Csnk2a1, Igf2bp2, Efcab11, Slc10a1, Crlf3, Mcm7, Gas2,
Abhd8, Dzank1, Pbx2, Clip2, Sox6, Khk, Srpra, Cdin1, Acly, Ralgps2, Slc30a10, Mlh3, Dhx29, Emg1, Lyar, Rhot1, Gpt2, Zfp91, Apoe, Ttpa, Morn1, Tfg, Cul7, Msh2, Pot1a,
Nol8, Nit1, Cln8, Dnpep, Lepr, Sdc1, Tmem259, Atxn7l3b, Nrg4, Adgra3, Dhx33, Wwc1, Trappc14, Alg10, Slc25a30, Naa16, Snai3, Cdh2, Specc1, Arrb2, Prpf8, Pdcd4, Pja2, Cdk5, Kifc3,
Snx19, Cldn12, Lipc, Nap1l1, Cbx3, Dbi, Mtmr4, Tle5, Ghrl, Npepl1, Lman1, Ap2s1, Gtf2h3, Rarres1, Ado, Rab11fip2, Knop1, Mapkap1, Cwc27, Crls1, Bcl2l2, Atg13, H1f0, Ttc4, Mia3,
Hsd17b2, Aqr, Pik3r4, Nek7, Slc33a2, Hnf4a, Mrpl44, Fabp5, Ppib, Slc38a4, Entpd5, Taf1, Erp44, Calr, Afg3l2, Zfp661, Dnajb2, Cmas, Klhdc10, A1bg, Larp7, Sh3d19, Mbnl1, Slc25a11, Cited2,
Pde5a, Prkra, Dennd5b, Rpa1, Megf8, Phactr4, Meox1, Ireb2, Ube2v2, Cul2, Psmd3, Nsun2, Prrg2, Taf2, Txnip, Aldob, Vkorc1, Fxyd7, Rpp14, Gtf2i, Tbc1d8, Marveld1, Rgp1, Wnt16, Bmp8b,
Caprin1, Bin1, Gc, Adck5, Yes1, Daglb, Dpp9, Pcsk6, Coro6, Adam10, Tbrg4, Gnpat, Ino80e, Jagn1, Ubxn2a, Zfyve19, Pigw, ZNF606, Nnmt, Flywch1, Ndrg2, Ndufaf4, Catsper4, Mettl18, Zdhhc18,
Pgls, Ddx18, Utp11, Eef2, Ankle2, Bri3bp, Trim54, Eif4ebp1, Socs6, Fbxo10, Castor2, Ubr1, Gabpa, Ralgapa1, Otud6b, Ptdss2, Ykt6, Iqce, Stard10, Dtd2, Oxsm, Ttc19, Trip4, G3bp2, Cant1,
Msh6, Crat, Wdr5, Sec24d, Prodh2, Man2a1, Iffo1, Vkorc1l1, Gnmt, Igf1, Pstk, Cad, Nup62cl, Ift74, Ddx27, Zfp667, Patj, Prdm15, Rab5b, Cog7, Kdelr1, Mapk9, Fam3c, Whrn, Ndufaf7,
Pus7, Spryd3, Hsd3b7, Gabarapl2, Hoxc4, Prpf6, Dpy19l3, Smim12, Fam13a, Iqgap2, Fga, Pias3, Cpsf1, Wipi1, Sorbs2, Ago1, Pomgnt1, Zc3hav1, Aasdh, Tmem147, Ttll1, Ahdc1, Zmynd8, Map3k6, Sharpin,
Ak3, Fto, Tram1, Fastkd1, Rplp0, Cped1, Psma4, Lsg1, Sall2, Eml4, Dnajc2, Marchf2, Osgepl1, Inhbe, H2ac19, Tmem260, Slc30a5, Serpinf2, Bcl7a, Fam199x, Gpd1l, Zc4h2, Rab38, Bysl, Bap1,
Gxylt1, Mlf2, Coasy, Mdfic, Ppfibp1, Ltv1, Serpinf1, Creld1, Slain2, Xpnpep3, Ppp2r5d, Arhgap5, Per3, Anapc4, Rcn2, Insr, Agbl5, Lztfl1, Hbs1l, Slc25a23, Aco1, Ube3c, Pdia3, Rbpms, Tmem238,
Ormdl1, Polr3g, Adora2b, Hectd4, Ppp1r35, Als2cl, Tmed9, Slc12a2, Borcs5, Cdc42bpa, Htatip2, Mctp2, Usp47, Lrrfip2, Tm9sf3, Agap1, Mthfsd, Prg4, Amigo1, Arhgef40, Heatr5a, Pter, Ttll12, Sun1, Alkbh2,
C1ql3, Polr1b, Pomt2, Slc25a39, Adtrp, Cep97, Trim7, Zmynd11, Nuak1, Rrp1, Exoc6b, Ccdc107, Nfatc3, Usp24, Hsd17b4, Fgb, Tsnax, Gjb1, Cyb5b, Lias, Ebp, Rad51, Ikbkg, Fbxo4, Rida,
Pacsin2, Cltb, Ptpre, Yars2, Itpr1, Zfp692, Tmem243, Limd2, Nudt4, Zbtb14, Pdlim5, Gsr, Hsbp1l1, Ppdpf, Unc5b, Praf2, Api5, Ube2m, Map3k15, Fam234a, B4galnt1, Trhde, Tpr, AW554918, Foxa1,
Urb2, Rap2b, Mcu, Nfic, Ints3, Tfdp1, Mrpl34, Sidt2, Ebna1bp2, Gprin3, Drc12, Cd1d1, Ppp2r3a, Orc2, Fastk, Ddost, Timmdc1, Trim28, Tacc2, Ing4, Fan1, Peds1, Arvcf, Irf3, Sh3glb2,
Rpl3, FTL, Kat2a, Taf12, Ccdc88a, Pls3, Tmem214, Krabd3, Sema3e, Lin37, Las1l, Smu1, Tmem64, Szrd1, Paf1, Tm9sf2, Map2k5, Hao1, Stac, Suds3, Rrp12, Klhl13, Med12, Prkaa2, Copb2,
Klf10, Nploc4, Fam32a, Rps7, Sdf2l1, Stat5b, Gmps, Psme4, C2cd2, Fbxl6, Limd1, Magi3, Xpo7, Yipf5, Fbxl19, Mdh1, Tnfsf14, Phb2, Ap1ar, Cxadr, Pip4k2b, Caml, Dna2, Wdr36, Igfbp2,
Gcat, Eif2d, Setd7, Nudt5, Flot1, Parp1, Ssr2, Man2a2, Ranbp17, Utp3, Bivm, Psmc4, Fkbp5, Ncbp1, Dck, Ubxn2b, Cbs, Txn2, Sap30l, Pm20d2, Sptbn1, Ssr3, Hgsnat, Aatf, Tef,
Aebp2, Gamt, Cadm4, Gid4, Xkrx, Mttp, Tubb4b, Dstyk, Gck, Cpn1, Tmem231, Ncoa2, Sox12, Ethe1, Mrpl57, Tcf24, Lsm6, Ptprk, Smyd4, Camsap3, Slc45a4, Rorc, Rrm2, Prkcz, Mmachc,
Smarcal1, Scfd2, Cnpy4, Trh, Ikzf4, Ranbp1, Gpr135, Mri1, Ppp2r5c, Nsmaf, Tmed7, Smarcc1, Gramd2b, Ppp2r1a, Tmem143, Psip1, Tfdp2, Nup155, Psmc3, Fbxl4, Dkc1, Rassf3, Shroom2, Cgn, Zfp280c,
Ipo8, Gna11, Tfb2m, Anapc2, Tnik, Nucleolin, Cacybp, Grid1, Taf13, Stk4, Rpn1, Igsf11, Srp68, Cdkal1, Hivep1, Ufsp1, Rfc1, Slc19a1, Zbtb4, Fastkd5, Hspa5, Rdh5, Cnnm3, Dnttip2, Ino80b, Slc39a6,
Agps, Lemd2, Hspa14, Vtn, Hmgn1, Sos1, Klhl42, Erbb3, Ppt2, Cyp17a1, Sec61a1, Pex14, Derl3, Dennd1b, Cep164, Ube2q2, Mtap, Cfi, Fam91a1, Ndufs6, Prmt5, Lpin3, Cdk6, Ro60, Dctpp1,
Cdc42bpg, Kcmf1, Arhgef18, Ankrd54, Mrpl15, Txndc5, Me1, Twsg1, Tle6, Dctn2, Ffar1, L3mbtl2, Fam25a, Lifr, Gfra1, Oxa1l, Atp6v0a2, Bicral, Mvb12b, Cdk2ap2, Gorab, Agpat3, Acaa1a, Vps13b, Aff4,
Vcp, Ubiad1, Dnajc3, Tsen2, Tmem234, Dmgdh, Nckap1, Fasn, Zcchc24, Snx27, Eif4g1, Aktip, Ap2b1, Mycl, Sipa1l1, Thoc3, Txndc11, Tsn, Tlcd2, Zw10, Maz, Dgcr2, Cct5, Hsd17b6, Zmiz1,
Fkbp4, Krt8, Iars1, Adat1, Hirip3, Nme7, Rpgrip1l, Ppp2cb, Tbcb, Bbx, Ercc6l2, Atp11a, Ccdc92, Ccdc77, Ufm1, Nqo1, Poldip2, Snrpd2, Uhmk1, Copb1, Cdc40, Lmln, Map3k4, Wasf1, Gpam,
Rpp40, Ndufb9, Dmac1, Hpd, Kctd12, Zfp524, Mtmr9, Mettl4, Tmed3, Syt11, Marchf5, Mta2, Tprg1l, Fitm1, Ptgfrn, Fam3a, Oxnad1, Lzts2, Mis12, C1galt1, Fmnl3, Cnpy3, Serpina9, Dusp16, Zfpl1,
Ptov1, Hsp90b1, Tti1, Ube3a, Pdxdc1, Ctf1, Reep6, Hsph1, Tor4a, Pcgf6, Rrp7a, Ttf2, Cep170b, Cpt2, Suox, Gcn1, Timm29, Slc35a3, Plrg1, Cdk5rap2, Brca2, Plaa, Atm, Nop16, Poglut1,
Myh9, Tgds, Pm20d1, Slc30a7, Wdr31, Cyp7b1, Glul, H6pd, Itga3, Mat2b, Ppp3ca, Disp1, Pole3, Zc3h14, Nicn1, Plekhb2, Ezr, Hspa8, Asph, Pde3b, Thrb, Mblac2, Cadm1, Katnal1, Tiam2,
Zfp277, Gtpbp10, Psmd2, Man1a2, KIAA1217, Bco1, Odad3, Drosha, Elp2, Ddhd2, Cyb5r3, Snap47, Timm21, Fer, Hnf1a, Itga7, Tcf20, Ptch1, Dph1, Ppp6r1, Qtgal, Csgalnact2, Mlh1, Cdr2, Nectin1,
Hyou1, Atrip, Myoz3, Ide, Sgsm1, Prkar2a, Bltp3b, Rbm14, Gpr137, Mdc1, Syvn1, Rras2, Stard7, Abhd2, Psmd1, Morf4l2, Tpst1, Dennd11, Ca3, Ift54, Serpina12, Glra2, Aacs, Daam1, Klhl2,
Acaa2, Ern1, Tmed8, Arid2, Crybg3, Cxxc5, Apob, Mid1ip1, Sod1, Copg1, Mrps30, Elovl6, Wwc2, Vwa8, Pcbd1, Cadm2, Adprm, Zgpat, Enpep, Zfp354b, Haus4, Tmem19, Riok3, Cyb561a3, Anxa11,
Ints4, Nnt, Tnk2, Tpgs2, Paqr7, Pgap1, Selenop, Uggt1, Cds2, Nt5c2, Hsd17b8, Gmppa, Atl3, Gna12, Flnb, Gca, Klhdc2, Dock9, Uso1, Sh2b1, Prepl, Smagp, Sltm, Armc9, Prkdc,
B3galnt2, Rwdd4a, Socs2, Pnkd, Ice2, Derl2, Tmem102, Coa5, Tango2, Mrpl43, Pkhd1, Magix, Abca2, Zmat2, Mesd, Tmem106b, Adamtsl4, Gpaa1, Prps1, P2ry1, Tert, Pdhb, Stxbp5, Dusp28, Ogg1,
Loricrin, Slc39a13, Parn, Ctps1, Zfp281, Psmb5, Sorbs1, Serinc5, Pmm1, Zbtb16, Lims1, Hcfc1, Ergic1, Cks1b, Aggf1, Gatad1, Mcat, ZNF35, Mip, Rbm28, Copa, Vezt, Mcm6, Mib2, Prr5,
Dus1l, Gltpd2, Dis3, Eif2b4, Psmb3, Ptcd1, Fam168a, Tmem106c, Ugdh, Ascc2, Ptpn11, Mob3b, Arl2bp, Mycbp2, Fn1, Kif3c, Creld2, Flvcr1, Ndufa12, Mageh1, Xk, Ttr, Polr2j, Ubqln4, Nsmf,
Psmc1, Ccdc157, Tfam, Ogfrl1, Lamtor4, Itih4, Dnajc18, Klhl22, Krt18, Srm, Nacc1, Rangrf, Ift81, Rassf4, Etfb, Fibp, Rnf20, Gabbr1, Gpc1, Plekhb1, Mtres1, Lig3, Mdn1, Cop1, Tspan9,
Trub2, Tmem161a, Gale, Gatb, Hook1, Atp13a3, Plekhg6, Ccdc85c, Serpina10, Evpl, F7, Hacl1, Tbc1d12, Usp5, Luc7l, Rab31, Slc48a1, Svil, Fbxo32, Arfgef1, Akap9, Xpo4, Hectd1, Armc1, Tirap,
Sass6, Deptor, Srgap3, Ints10, Tmem86b, Slc40a1, Wapl, Ero1b, Tesk1, Pla2g15, Gm2a, Ppm1f, Ndc1, Iars2, Rsl1d1, Fabp1, Coil, Ahsg, Ubfd1, Lmnb2, Rnf166, Bet1, Thoc5, Dlst, Sh3bgrl2,
Hdlbp, Pdia4, Grhl3, Sel1l, Utrn, Hspa13, Cdc16, Ddi2, Cgref1, Foxred2, Cln3, Celf1, Hmbox1, Apbb2, Faf1, Smarcd2, Odc1, Rce1, Pttg1ip, Ppm1b, Trim41, Ccdc92b, Ahcy, Bcl2l14, St3gal6,
Unkl, Eif3d, Dhx32, Polr3h, Arcn1, Six5, Slc4a4, Nek4, Herc3, Golga1, Mpzl3, Ajuba, Pdcd11, Gab1, Dynll2, Tm6sf2, Xpo1, Cyp8b1, Rsad1, Tenm3, Zfp260, Cwf19l1, Nudt2, Ryk, Smarcc2,
Lpgat1, Elac2, Tns1, Ftsj3, Dnajb11, Arsk, Slc25a44, Xpc, Agl, Pigx, Acp1, Kif16b, Alb, Nasp, ZNF358, Wee1, Catip, Mzt1, L3hypdh, Cald1, Gcdh, Chmp1a, Cinp, Fam110c, Epg5,
Clptm1l, Harbi1, Comt, Phldb2, Tmem129, Fech, Mtus1, Hs2st1, Nsf, Slc10a3, Neto2, Zfp637, Pkp4, Ap2a2, Bbs1, Exosc4, Cpox, Rcbtb1, Sec23a, Plcb3, Rpl34, Cul3, Alkbh3, ZNF646, Sdr42e1,
EIF2S3, Prpf38a, Rundc3a, Rbbp9, Cyb5rl, Trim2, Lpcat3, Smc5, Hmbs, ZNF184, Epop, Dpp3, Kdm1b, Lin7c, Carmil1, Golm2, Ankrd52, Pomk, Chd3, Sigmar1, Abhd12, Rdm1, Usp10, Kat14, Nudt12,
Erc1, Fam114a1, Nlk, Mtmr6, Mbl2, Rnf170, Def8, Topbp1, Alg2, Spast, Slc3a1, Sec24c, Rdh11, Snx24, Hapln4, Efr3a, Angel1, Psmd5, Tmem248, Lrpprc, Eml3, Tlcd4, Slc10a4, Acaca, Sardh,
Rdh16, Paqr9, Gfer, Ranbp2, Inafm2, Zfyve9, Slc6a13, Kif1c, Hsd17b10, Plekha5, Slc33a1, Med14, Tnpo1, N4bp2, Tnfaip1, Mpc2, Myo5b, Col12a1, Ptcd2, Taf10, Nme6, Tfap4, Edem3, Rims1, Fyco1,
Tnfsf8, Rp9, Adap2, Cyp27a1, Map3k7, Kng1, Letm1, Glyctk, Hcfc1r1, Cfap157, Sptan1, Maged1, Pold2, Ddb2, Supt5, Lrba, Poglut2, Ddx41, Pigr, Ssx2ip, Xpr1, Gpd2, Brwd3, Nek9, Msrb3,
Nrp1, Tecr, Bcl2l13, Polr1g, Pllp, Klhdc7a, B3galt6, Kank3, Ccdc149, Cdc50a, Mllt3, Got2, Sntb1, Stradb, Heatr1, Mlec, Vars2, Srxn1, Pemt, Tmem184c, Retsat, Gga2, Acsl5, Rapgef1, Eef2k,
Lrrc59, Mims2, Phf19, Serp1, Mtx3, Msrb2, Ccdc170, Srp9, Slc29a2, Ctsc, Tmem120a, Hopx, Ocln, Rnf11, Tecpr2, Psmc5, Atp1b1, Qpctl, Wdr35, Pctp, Dcun1d4, Gprc5c, Rptor, Birc6, Extl1,
Fktn, Hsp90aa1, Trappc4, Rpp21, Fndc4, Ppara
